Organism: Homo sapiens
Source: Enrichr library Sciplex Drug Perturbation Signatures 2025
Set type: genes differentially expressed after treatment with a drug or compound
Resource: https://jaspar.elixir.no/

Up-regulated or higher (500):
ABCB7, ABCD3, ABHD17B, ABHD2, ACACA, ACLY, ACSL3, ACTG1, ACTN4, ADAM23, ADI1, AFG2A, AHNAK, AK1, AK4, AKAP11, AKAP13, AKR1B10, AKR1C2, AKR1C3, ALDH3A1, ALDH3A2, ANKRD11, ANKS3, ANO6,
ANP32A, ANP32B, ANXA1, ARF1, ARHGAP11B, ARHGAP24, ARHGAP35, ARHGDIA, ARL4C, ARMCX5-GPRASP2, ASPH, ATG7, ATP11C, ATP5F1E, ATP6V0A1, ATP9A, AUP1, BAIAP2L1, BARD1, BAZ1B, BIRC6, BLTP2, BLVRB, BOD1L1, BRCA1,
BRCA2, BRD4, BRWD1, BSG, CALM1, CALM2, CAMK2G, CAMSAP2, CAMTA1, CAPNS1, CAPRIN1, CAPZB, CAV1, CBR1, CBR4, CBX5, CCDC88A, CCND3, CCNI, CCNY, CCT3, CD81, CDCA2, CDK5RAP2, CDK6,
CDKAL1, CEACAM6, CEMIP2, CENPB, CENPE, CENPF, CENPP, CEP57, CHAF1A, CHML, CIAPIN1, CKAP5, CLASRP, CLDN1, CLSPN, CLSTN1, CLTC, CLU, CMSS1, CNOT6, CNOT9, COG5, COPB1, COX7C, COX8A,
CPLX2, CPNE3, CSDE1, CSE1L, CSGALNACT1, CSNK2A2, CSPP1, CUL3, CYP4F11, DBF4B, DCAF5, DCLK2, DDX10, DDX52, DENND5B, DGKD, DHX33, DICER1, DIDO1, DLGAP5, DNAJC11, DOCK10, DPP8, DPYSL2, DST,
DTL, DTNB, DYM, E2F3, ECHDC1, ECT2, EDF1, EFNA5, EHD2, EIF2S3, EIF3A, EIF3H, EIF4G1, EIF4G3, EIF5, EIF5AL1, ELP4, ENSA, EPB41L5, EPRS1, ERP44, EXOG, EXT1, EZH2, FAM13B,
FANCI, FASN, FAT1, FBXO17, FBXO9, FEZ2, FGFR1, FKBP4, FLNB, FTH1, FTL, FXYD5, G3BP2, GAPDH, GART, GDI2, GGCX, GGT1, GLIS3, GNA12, GNPDA1, GPC6, GPR39, GPS2, GRB2,
GSPT1, GSR, GSTP1, GTPBP4, HACD3, HADHA, HDAC4, HELZ, HERC1, HERC2, HNRNPA2B1, HNRNPC, HNRNPU, HSP90AA1, HSPA8, HSPBP1, ICE2, IER5L, IGF2BP3, IMMT, IPO7, IQGAP1, ITGB1, ITPRID2, ITPRIPL2,
JAK1, JPT1, KANK1, KCTD1, KDELR1, KDELR2, KDM2A, KHDRBS1, KIF14, KIF21A, KMT2C, KPNB1, KRIT1, KRT18, KRT19, KRT7, KRT8, KYAT1, LAMA4, LAMC1, LDHA, LDLR, LIMS1, LMAN2, LMNA,
LOC112694756, LRP1B, LRP8, LRPPRC, LRRFIP2, LRSAM1, MACROH2A1, MAML2, MAML3, MAP1B, MAP3K14, MAP3K20, MAP4, MAP7, MARK3, MBOAT7, MCM4, MED13L, MELK, METAP2, METTL8, MGAT5, MGME1, MGST1, MIB1,
MICU1, MIS18BP1, MKI67, MMS22L, MORC4, MPHOSPH9, MRFAP1, MRPS10, MRPS34, MRPS5, MRTFA, MTDH, MTPN, MYADM, MYCBP2, MYH10, MYO5A, MYOF, NAA25, NAP1L1, NAP1L4, NCAPD2, NCOR2, NDUFAF6, NEBL,
NEIL3, NETO2, NF2, NIPSNAP1, NKAIN3, NMRAL1, NOC3L, NOL10, NOLC1, NOP2, NOP56, NRCAM, NUP153, NUP98, NUSAP1, OGFOD1, OLA1, OSBPL8, P3H1, PAFAH1B2, PARPBP, PBK, PBX1, PCDHB16, PCLAF,
PCYOX1, PDIA6, PDSS1, PFN1, PHACTR4, PHF12, PHGDH, PIR, PITPNA, PKM, PKP4, PLCE1, PLD3, PLEC, PLIN4, PLP2, POGZ, POLK, POLR1A, POLR2L, PPIG, PPM1B, PPP1R12A, PPP1R9A, PPP2R2A,
PPP3CA, PRDX5, PRELID2, PRKAR2A, PRKDC, PRMT3, PRP4K, PRR11, PRRC2C, PSMC3, PSMD1, PSMD11, PSMD8, PSME3IP1, PTBP1, PTBP3, PTMA, PTMS, PTP4A1, PTPRA, PUM1, PUM2, RAB10, RAB33B, RABGAP1,
RAN, RAP1GDS1, RARB, RBFOX2, RBL1, REV3L, RHOA, RNASE12, RNF168, RNFT2, RPL13A, RPL15, RPL19, RPL23A, RPL27A, RPL36, RPLP1, RPLP2, RPRD1A, RPS12, RPS17, RPS18, RPS19, RPS2, RPS6,
RPS6KC1, RPSA, RRBP1, RSPO3, RUVBL2, S100A10, SAP130, SCD, SELENOI, SEMA3A, SEPTIN7, SERINC3, SET, SETD3, SETD5, SF3B3, SFXN1, SGO2, SHARPIN, SKP1, SLC25A15, SLC25A5, SLC35D2, SLC35F3, SLC35F5,
SLC39A11, SMAD3, SMAD6, SMARCA4, SMARCC2, SMC4, SMC5, SMIM44, SMYD3, SND1, SNRNP70, SNRPB2, SORT1, SOS1, SPAG9, SPG7, SPPL2A, SPTAN1, SPTBN1, SREBF1, SRPK2, SRRM2, SRSF10, STAT1, STMN1,
SUMO2, SUZ12, SVIL, TAF3, TANC1, TANGO6, TBC1D14, TBC1D5, TCF7L2, TEAD1, TERF1, THADA, THRAP3, TIMM50, TK1, TM9SF4, TMEM161B, TMSB10, TNFAIP8, TNFRSF10A, TNPO1, TNRC6A, TNS3, TOP2A, TPI1,
TPM3, TPT1, TPX2, TRIM24, TRIP12, TSR1, TTC27, TTC7A, TUBA1B, TUBB, TUBB4B, U2SURP, UBB, UBC, UBE2E2, UBE2G1, UBE2N, UBL4A, UCHL1, UGDH, UGGT1, UGP2, UIMC1, USO1, USP40,
USP47, VIM, VKORC1L1, VPS13A, WAC, WAPL, WDR43, WIPF2, WNK1, WWC1, XPO1, XPO6, XPO7, XRCC5, XRCC6, YWHAB, YWHAZ, ZC3HAV1, ZDHHC5, ZEB1, ZMYM4, ZNF146, ZNRF3, ZRANB3, ZYG11B

Down-regulated or lower (500):
ABCC1, ABCC2, ABCC3, ABCC4, ABHD3, ABTB2, ABTB3, ACBD3, ACOT7, ACSS2, ACYP2, AFF4, AGO2, AGO3, AGR2, AHCYL2, AKR1C1, AKT3, ALDH1A1, AMIGO2, ANK3, ANXA4, AOPEP, APP, APPL2,
APTX, ARFGEF1, ARHGAP10, ARHGAP18, ARHGAP26, ARHGAP29, ARHGAP42, ARHGAP9, ARHGEF11, ARHGEF12, ARHGEF28, ARHGEF3, ARIH1, ASH1L, ATE1, ATOSA, ATP13A3, ATP1B1, ATP6AP1, ATP8B1, ATXN1, ATXN3, AUTS2, BAMBI, BCAS3,
BCL2L13, BICC1, BICD1, BMPR1B, BRI3BP, BRIP1, BTBD9, CA12, CAAP1, CACNA1D, CACNA2D1, CACNB2, CADM2, CALR, CAMK2N1, CBFA2T2, CCDC142, CCDC57, CCDC91, CCNT1, CD151, CD44, CD46, CD63, CDC42BPA,
CDH2, CDK13, CDK8, CELF1, CEMIP, CEP41, CEP95, CFH, CHMP1A, CHORDC1, CLASP2, CLCN3, CLIP2, CLIP4, CLPX, CNIH4, CNKSR2, CNKSR3, CNNM2, CNOT10, CNTN1, CNTNAP3B, COA1, COL4A3, COL4A5,
COXFA4, CP, CPA6, CPSF6, CREBBP, CSNK1A1, CSTPP1, CTDSPL, CUL5, CXXC1, CYB5B, CYP24A1, DAPK1, DCBLD2, DENND1A, DENND4A, DERA, DHX34, DLG1, DMXL1, DNAAF9, DNAJC1, DNM1, DROSHA, DUSP16,
EEIG1, EGLN1, EIF2AK1, ELF3, ELL2, ELMOD3, EPAS1, EPB41L1, EPS15, EPS8, ERC2, ERGIC3, ERI3, ESRRA, ETF1, ETV6, EXOC2, EXOC4, EXOC6B, EYA3, FAF1, FAF2, FAM107B, FAM177A1, FAM50A,
FANCC, FARS2, FBLIM1, FBXL17, FBXL2, FBXO34, FCGBP, FCHSD2, FGG, FHIT, FILIP1, FMNL2, FN1, FNBP4, FNDC3B, FOSL1, FOXJ3, FOXP1, FRS2, GABRB3, GALNT15, GATAD2A, GFPT1, GLG1, GMDS,
GNB1, GNE, GOLGA2, GOLGB1, GPCPD1, GPHN, GPRC5A, GPX2, HAVCR1, HDLBP, HEATR5A, HERC4, HGSNAT, HIF1A, HSP90B1, HSPG2, IARS2, IFT43, IGFBP4, IMMP2L, IQGAP2, IRS2, ITCH, ITGB5, JMJD1C,
KAT6A, KATNIP, KHDC1, KIAA0232, KIAA1958, KIF13A, KIF13B, KIFC3, KLF12, KLF3, KLHDC10, KSR1, KTN1, KYNU, LCLAT1, LEO1, LGSN, LIMCH1, LINGO2, LPGAT1, LRMDA, LRP11, LRP5, LRRK2, LUC7L,
LUC7L3, LURAP1L, M6PR, MACF1, MAGED1, MAP3K2, MBD5, MBNL1, MBTD1, MECP2, MED13, MEGF9, MGST3, MITF, MLXIP, MPZL1, MTCH2, MTCL1, MTUS1, MUC5B, MYO1E, NBAS, NCBP3, NCOA3, NCOR1,
NECTIN2, NEDD4, NEDD4L, NENF, NFAT5, NFIA, NFIB, NHS, NINL, NOSTRIN, NPTN, NQO1, NR1D2, NR4A1, NR4A2, NRDC, NRG1, NSD1, NSMCE2, NUCB1, NUFIP2, OGDH, OPA3, OPHN1, OSBPL10,
OSBPL9, PABPC1, PAPPA, PARD3B, PARM1, PATJ, PAWR, PCED1B, PCNX2, PCNX4, PCSK5, PDCD4, PDE10A, PDE1A, PDE3A, PDE4D, PDE7A, PDE8A, PDLIM5, PGM2L1, PHACTR2, PHC3, PHF21A, PHLPP1, PHYKPL,
PI4KA, PIAS1, PIBF1, PICALM, PIKFYVE, PLA2G4A, PLCB1, PLEKHA5, PLEKHH2, PLOD2, PLSCR1, PLXND1, PNPT1, POC1B, PPFIA1, PPP1R12B, PPP1R13B, PPP1R21, PPP4R1, PPP4R3A, PPP6R1, PPP6R2, PRDX1, PRKAG2, PRKCSH,
PRKD2, PRKN, PTGR1, PTGS2, PTPN12, PTPRK, PTPRM, QRICH1, QTRT2, R3HDM2, RAB1A, RAB3GAP2, RAB6A, RABAC1, RABGAP1L, RALGPS2, RAP1B, RASAL2, RBFOX3, RBL2, RBM33, RBM39, RBM41, RBM6, RBPMS,
RC3H1, RERE, RFX2, RHOBTB3, RHPN2, RIN2, RIOK3, RNF111, RNF115, RNF145, RNF19A, RPL10A, RPL23, RPL28, RPL37A, RPL4, RPL8, RPLP0, RPS29, RPS3, RPS6KA3, RPS9, RSRP1, SBNO1, SCAF11,
SCAMP2, SCFD1, SDCCAG8, SEC24D, SENP5, SERINC5, SERPINE1, SETBP1, SETDB1, SFXN5, SH3D19, SH3RF2, SHANK2, SIPA1L3, SKIL, SLA2, SLC12A2, SLC16A4, SLC20A1, SLC20A2, SLC22A3, SLC23A1, SLC25A13, SLC25A2, SLC2A13,
SLC44A1, SLC7A11, SLC9A8, SLK, SLPI, SMAD2, SMG6, SMOC1, SMURF1, SNX29, SNX8, SPATA6L, SPC25, SPECC1, SPINT2, SPIRE1, SPNS1, SQSTM1, SREBF2, SRGAP1, SRSF11, SSH2, ST3GAL3, ST6GAL2, STK38,
STK4, STRN3, SUMF1, SUPT6H, SYMPK, SYNCRIP, SYT1, TACC2, TAX1BP1, TBC1D8, TBL1X, TCP11L1, TGFBR2, TGM2, THRB, THSD4, THSD7A, TJP3, TLK2, TLN1, TM4SF20, TM9SF3, TMC5, TMEM131, TMEM156,
TMEM41B, TMTC2, TNFRSF10B, TNFRSF1A, TNRC18, TNRC6B, TOB1, TOM1L2, TP53, TP63, TPD52L1, TRRAP, TTC17, TUBGCP5, UBASH3B, UBE2Z, UMPS, USP15, USP3, USP32, USP36, USP53, VIL1, VMP1, VPS35L,
VPS54, VPS8, VRK3, WDR33, WDR44, WDR70, WDR89, WIPF1, WWOX, XPR1, YWHAQ, ZBTB20, ZBTB4, ZCCHC7, ZDHHC21, ZDHHC9, ZFYVE9, ZHX2, ZMAT4, ZMYM2, ZNF292, ZNF367, ZNF609, ZNF644, ZSWIM6

Gene set: A549 AMINOGLUTETHIMIDE 100NM 24H
